Organism: Homo sapiens
Source: Enrichr library LINCS L1000 Chem Pert
Set type: genes differentially expressed after treatment with a drug or compound
Resource: https://clue.io/

Up-regulated or higher (62):
- ABHD3 (abhydrolase domain containing 3, phospholipase)
- AGTR1 (angiotensin II receptor type 1)
- AKIRIN1 (akirin 1)
- APOE (apolipoprotein E)
- ATF3 (activating transcription factor 3)
- ATF5 (activating transcription factor 5)
- BMP4 (bone morphogenetic protein 4)
- CDC25A (cell division cycle 25A)
- CDK2 (cyclin dependent kinase 2)
- CDKN1A (cyclin dependent kinase inhibitor 1A)
- CFB (complement factor B)
- CLDN10 (claudin 10)
- COL1A1 (collagen type I alpha 1 chain)
- COL5A2 (collagen type V alpha 2 chain)
- CPB1 (carboxypeptidase B1)
- CRIP1 (cysteine rich protein 1)
- CXCL8 (C-X-C motif chemokine ligand 8)
- CYP1B1 (cytochrome P450 family 1 subfamily B member 1)
- DEFB1 (defensin beta 1)
- DEPTOR (DEP domain containing MTOR interacting protein)
- DTL (denticleless E3 ubiquitin protein ligase adapter)
- DUSP6 (dual specificity phosphatase 6)
- EMP1 (epithelial membrane protein 1)
- EMX2 (empty spiracles homeobox 2)
- FBLN1 (fibulin 1)
- FEN1 (flap structure-specific endonuclease 1)
- FEZ2 (fasciculation and elongation protein zeta 2)
- GABARAPL1 (GABA type A receptor associated protein like 1)
- GADD45A (growth arrest and DNA damage inducible alpha)
- GCA (grancalcin)
- GPER1 (G protein-coupled estrogen receptor 1)
- H2AC6 (H2A clustered histone 6)
- H2BC12 (H2B clustered histone 12)
- H2BC5 (H2B clustered histone 5)
- HERC5 (HECT and RLD domain containing E3 ubiquitin protein ligase 5)
- HLA-DQA1 (major histocompatibility complex, class II, DQ alpha 1)
- IFITM1 (interferon induced transmembrane protein 1)
- IFT25 (intraflagellar transport 25)
- KDSR (3-ketodihydrosphingosine reductase)
- LGALS8 (galectin 8)
- LOC100505650
- MCOLN1 (mucolipin TRP cation channel 1)
- MFAP5 (microfibril associated protein 5)
- MICB (MHC class I polypeptide-related sequence B)
- OGDHL (oxoglutarate dehydrogenase L)
- PERP (p53 apoptosis effector related to PMP22)
- PGGHG (protein-glucosylgalactosylhydroxylysine glucosidase)
- PLK2 (polo like kinase 2)
- PNP (purine nucleoside phosphorylase)
- PPIF (peptidylprolyl isomerase F)
- RBBP8 (RB binding protein 8, endonuclease)
- RFC2 (replication factor C subunit 2)
- RRM2 (ribonucleotide reductase regulatory subunit M2)
- SLC25A4 (solute carrier family 25 member 4)
- SPATA20 (spermatogenesis associated 20)
- SRSF6 (serine and arginine rich splicing factor 6)
- TFAP2A (transcription factor AP-2 alpha)
- TFPI (tissue factor pathway inhibitor)
- TLR4 (toll like receptor 4)
- TNFRSF21 (TNF receptor superfamily member 21)
- TNFSF10 (TNF superfamily member 10)
- UCP2 (uncoupling protein 2)

Down-regulated or lower (85):
ACP3, AKAP13, AKR1B10, AKR1C1, AKR1C2, AKR1C3, AMMECR1, AQP1, ASNS, ASPM, AUTS2, AZGP1, CAST, CBS, CD58, CEACAM6, CENPF, CHD7, COL15A1, CREB1, CRISP3, CTNNA1, DDIT4, DHRS7, DLK1,
DPYSL3, EGFR, EIF4EBP1, ELF5, EPRS1, FASN, FXYD3, GABPB1, GAREM1, GLIPR1, GPX2, GRB10, HERPUD1, HMGCS1, HMOX1, IGKV4-1, JAM3, JCHAIN, KIF20A, KPNA3, LAPTM4B, MAP4K4, MARCHF6, MSMB, MYCN,
MYO10, NAV2, NCALD, NEBL, NEDD9, NELL2, NETO2, NR3C1, NRCAM, PBX1, PHACTR2, PIK3C2B, PLCB1, PLK1, PYCR1, RPL38, RPS11, RPS6KA2, S100P, SASH1, SCD, SCGB1A1, SCGB2A2, SETD5, SLC38A1,
SOBP, SPARCL1, SPP1, TFF1, TFF3, TPSAB1, USP13, VCAM1, VWF, XBP1

Set: LJP005 HS578T 24H-mitoxantrone-0.12
